# ESR2 KO MOUSE GSE1050 CREEDSID GENE 901 DOWN

Organism: Mus musculus (genes given as human orthologs)
Source: ChEA3 benchmark signatures
Content: genes that go down after a single transcription factor is knocked out, knocked down or overexpressed (GEO study)

Genes (390):
HK1 ELAC2 PTP4A1 RPLP1 CTSS YWHAG GYG1 ELN CD164 ECH1 RTN4 DECR1 BAG3 MLYCD H2AC16 PVALB NDUFA2 FLOT1 MORF4L1 YPEL3 TGFB3 SERPINH1 SKP1 MTFR1L MSN
RPS7 LAPTM4A UBE2R2 PHB2 HSD17B10 C1QC RPS17 PPP6R3 ATP6V0C NRDC GFM1 MYH4 NR4A1 LMO7 RPL36 HSPA9 RPL37A GPAM OXCT1 HSD3B7 SRP14 ATP6V0B RHOB CD99 SGCG
STRN3 KLHL9 EID1 SPRR2G EIF1 COX5B CAV1 BTG2 NNT RPS27A PRDX3 PHYH PIP4P2 ACSL1 RSRP1 H3-3A APOE COL1A1 SDHA DNAAF10 PABPC1 PSMC5 SARAF STOM RPL10A
TSPO COPZ2 DSCAML1 DDX5 MRPS14 CTSD POLR2L CST3 ACSS1 BLOC1S1 ACADL CYCS MYOM1 GAA CYP2E1 HSPH1 UGP2 PDCD5 RPL3 ACTG1 TIMP3 ZFAND5 TMEM205 MPC2 H3-3B
AHNAK SNX3 MT3 VDAC3 ECI2 RPS6 CD63 SF3A2 COL4A2 PSMB5 SLC35B1 TPI1 CRYAB ITGB1 MYH1 H6PD NDUFB9 LDHB PHPT1 EFNA3 ECI1 PAIP2 INPPL1 UBL5 ANXA5
NDUFA3 NDRG2 HSPA5 TIMM23 RPS26 PSMC6 EEF1A1 LPL CCT4 TUBA1B SERINC3 RPS3 HNRNPA2B1 DBI MCL1 LRG1 VCP ACAA2 CTSL SCT PSD CFL1 HGS ATL2 ABCC3
SYNGR1 COX7B COX7A2L COX17 ID1 PLIN4 IGSF10 MED27 FTH1 ABCD3 ETFDH FOS PGK1 HSPE1 SGK1 CSDE1 PLK3 EEF2 IL27RA NEK7 ZMYND11 ATP6V1G1 MYOZ1 RPA1 PPIA
PNRC1 ATP5F1C TWF2 RETREG1 IFITM3 UBE2B RPL7A DLD SERPING1 PABPC4 STK40 MAP1LC3A SUMO3 COL1A2 COX6C TPT1 APBA3 TNNT1 EXOSC5 TSPAN7 MT2A ARL2BP PLPP1 ADH7 PCBP1
KIF1C RRAD TMEM38B STX12 IFRD1 CPT2 RPS5 NOMO1 MT1A ATP5F1A SSU72 CCT8 GHITM ACTR2 PPP1CB NDFIP1 NACA ARL6IP5 COX7A1 EPRS1 POLM FKBP3 TMEM119 PGAM2 SLC25A20
NAXE NFIX CD74 PTMS HSPD1 PTTG1 NDUFS2 JUNB SLC25A4 GTF2A2 NOP10 RPL37 GNG5 ETFB H1-0 CHRNA1 RPL21 MBNL1 TUBA1A MARCHF5 PDRG1 DCN GAS1 PXMP2 H2AC6
MYH7 MRFAP1 DYNC1I1 SLC25A25 SWI5 RAC1 IGDCC3 RPS11 ALDH2 HTRA2 FERMT2 RPL5 HSPA1A CEBPA IGHD GABARAPL1 NPM1 ANXA6 ABHD16A CYSTM1 UQCC1 CS TMEM234 CBFB FKBP9
ZFAND6 ACADM CCNG1 GPC1 HINT1 CFD CUL2 EMC6 AIMP1 RAB18 SAR1B CYB5A PFKM RPL22L1 PYGM BAG1 BNIP3 PLEC GSTM1 GSTP1 NR1I4 JTB HRC KLF4 EIF4A2
GPX3 DHRS4 DUSP1 COL6A3 LUM CD24 HSPA8 SPRR1B C3 PGM2 SUCLG2 ATP6V0E2 ITM2A CKM HADHB PSMC2 H2BC4 FABP3 H19 FKBP1A C12orf57 BSCL2 EPN1 MYADM SPTBN1
PARK7 ECHS1 B2M RDX NDUFB8 GNAI3 ANXA11 MRPL30 ISCA1 GABARAP VAMP5 AP4S1 PSAP RPL18 COX8BP RTN2 EIF3M ADIPOQ ACYP2 ADD1 NR1D1 MGP COX7C ZNF106 ETFA
IDH2 GSN RPS2 TMSB4X TOB1 COG6 RIN2 CAPNS1 PDK4 BASP1 PTP4A3 BRK1 RPS19 RPL7 CLIP4 NDUFA13 MAP1LC3B PNPLA2 IMMP1L COL4A1 RERE HDAC7 CPE TMEM129 ACTN3
PTMA FEZ2 LDAF1 ZFR2 SPARC C4A TUBA1C TPM2 SDHB ATP2A2 RAB11B RPL10 MRPS21 IER2 APP
